Gene set: CPC013 MCF7 6H-BRD-K72703948-10.0
Species: Homo sapiens
Database: Enrichr library LINCS L1000 Chem Pert
Set type: genes differentially expressed after treatment with a drug or compound
Resource: https://clue.io/

Up-regulated or higher (28):
ACTL7A, ADCYAP1, AK2, ARID5B, ATP2C1, CFH, CLN5, COX7A2, DNAH9, DPM2, HNF4A, IGHM, IPO7, MAP2K3, NFIB, NRG1, NUDT7, POLR1HASP, PROS1, PRPF18, PRY, SPINK2, STK10, TLCD3A, WASHC3,
ZNF768, ZZEF1, ZZZ3

Down-regulated or lower (17):
ALOX5AP, ABCG1, GTSE1, TMEM109, DBH, ARHGAP25, BAHD1, ARHGAP28, HFE, DRAP1, FKBP4, CACNB1, ADRB2, CRISP1, ADGRB1, NOTCH1, WDR83OS
